Lenalidomide (hemihydrate)_SW48
Homo sapiens, Harmonizome dataset Tahoe Therapeutics Tahoe 100M Perturbation Atlas

Lenalidomide (hemihydrate) perturbation in SW48 cell line (Tahoe Therapeutics)

Set type: drug perturbation
Association: gene-drug perturbation associations by differential expression of gene following drug perturbation
Measurement: gene expression by RNA-seq

Increased expression (100):
ITGA2, ACTG1, AREG, TPT1, EGFR, LMO7, HSP90AA1, ITGB1, AKAP9, RPS8, FHL2, NUP50, EMP1, JARID2, RPS21, EIF1, RPLP0, DOCK5, SGPP2, RPL35A, HMGA2, GPC5, MAN1A1, RNF43, RABGEF1,
SPATS2L, PHLDA1, NDRG1, ZSWIM6, PITPNC1, NR4A2, FBXO11, FTL, SMURF1, SNX9, ROCK2, GCLC, MBOAT2, MACF1, SLC5A3, DPY19L1, CALM1, RPL9, KLK10, MYO5B, HIVEP2, ATP2B1, DSCAM, TMSB10, YAP1,
RPL7, RPS17, SGMS2, RPS12, KLF5, WWC1, EFNB2, IER3, EXT1, DCBLD2, SERTAD2, UBN2, KLF6, UBC, PGK1, RPS16, HOMER1, SIK3, KTN1, APLP2, RPL31, RPS29, DNAJC3, COG6, GAPDH,
AGTPBP1, JMJD1C, SLC38A2, HERC4, RPS27A, DCLK1, ANKRD12, NHSL1, TTC3, SLC30A10, CDCP1, RPS25, ZFAND3, MRPS6, MAP3K20, SEC31A, POTEF, LARGE1, MOSPD1, WSB1, RAPGEF2, FBXL17, RPL27, GPAT3, CSNK1A1

Decreased expression (100):
CD55, PTMA, CD36, IMMP2L, FHIT, RAD51B, MGAT5, HDAC2, HSP90AB1, GPHN, EEF2, FRAS1, MTAP, GPRC5A, ANXA1, PPP2R2A, FAT1, HNRNPA2B1, ANXA2, MBNL1, OSBPL3, RUNX2, SERINC5, EIF3A, NFIA,
FERMT1, CUX1, LRPPRC, DENND1A, LRP8, ANLN, THSD4, EWSR1, PHF14, MKI67, OXR1, SYNE2, NF1, AGAP1, CANX, EXOC4, MTHFD1L, ADGRA3, PPFIBP1, RPS2, CTDSPL, EZR, PABPC1, YBX1, CCSER1,
AOPEP, ACTN4, SKAP1, TANC1, CEP152, NEK7, EHBP1, PDLIM5, SBF2, WDR43, ZBTB7C, FAF1, PUM2, APP, RERE, FAR1, NR4A1, TCF12, RCC1, SERPINB1, RPL3, VCL, DIAPH2, EPRS1, PATJ,
SLC2A1, MDN1, PALS2, LRBA, PRKDC, TBL1XR1, CSDE1, REV3L, CD9, RNF145, TOP1, ITGB4, CAMK1D, ERC1, TNS3, SREK1, FMNL2, GNAT3, USP34, DSPP, KRT18, TMEM123, FLOT1, PARD3, DYNC1H1
